Organism: Homo sapiens
Source: Enrichr library LINCS L1000 Chem Pert
Set type: genes differentially expressed after treatment with a drug or compound
Resource: https://clue.io/

Up-regulated or higher (88):
STXBP1, TPST2, PBXIP1, SFTPC, LIMCH1, FADS1, HMGCR, GOLGA8H, ERG28, CYP51A1, DDIT4, RPS6KA2, GAS6, KIF2C, OPN3, ASPH, ALDH2, PALLD, KLC1, CDKN1C, WIPI1, BNIP3, FYN, FADS3, DHCR7,
PIEZO2, MAGED1, SC5D, KLHL24, SQLE, SULT1A1, GPC4, ASMTL, DHCR24, CCNG2, FAM117A, SHC1, FABP4, SPTSSA, NPC1, SCD, LGMN, NEU1, GPR137B, PCDH17, RAB11FIP1, FADS2, NIPSNAP1, CD55, FDFT1,
SPATA2L, MAF, CLDN5, ATP2B1, GDI1, MSMO1, ENO2, SULT1C2, GLUL, SREBF2, AAMDC, MXI1, CYB5A, TM7SF2, INSIG1, KDM3A, LDOC1, YPEL5, KIF1A, TUBA1A, SAT1, FDPS, FOLR1, LSS, AKR1C2,
ALDOA, GOLGA8A, G6PD, MAN1A1, GOLGA8B, SERINC5, HMGCS1, TSC22D3, ACKR3, LDLR, ABHD4, BNIP3L, IDI1

Down-regulated or lower (179):
CCNA2, MCM7, OAS2, EHF, FEN1, AXL, COL6A2, PRIM1, CENPN, MCM6, HJURP, CDKN2C, PLAAT4, KIF18B, PLK4, FXYD3, AURKA, KRT14, MAD2L1, TMPO, TCN1, PSMB8, KRT5, MCM2, ASF1B,
TOP2A, PLAC8, CDT1, AURKB, HES1, FOXM1, TNFSF10, USP1, LMNB1, CDCA3, IFI16, MCM3, LTF, HMMR, NCAPG2, KIF23, CCNB2, FXYD5, STMN1, CD24, RAD51, AZGP1, CEP55, GINS2, HMGA1,
CENPU, MCM10, RANBP1, MSMB, APOBEC3B, TRIP6, EZH2, ZWINT, CHEK1, MCM5, IGF2BP3, FABP7, GINS1, SMAGP, MKI67, COTL1, TMEM158, PRC1, CDK1, FRZB, PLBD1, ESPL1, FOSL1, CXCL14, SKP2,
CCL19, RPP25, DNAJA3, GTSE1, MSH2, RRM1, GABRP, CDC20, MCM4, PCLAF, RRM2, ITGA6, PLK1, TACSTD2, ELF5, KIF4A, NCAPG, SPDL1, ALDH1A3, NET1, NEIL3, HMGB2, NMI, DEPDC1, S100A2,
DNAJC9, DKK1, SPATS2L, SORBS3, CDC6, TPRKB, RACGAP1, HOXB7, DUT, TYMS, ASPM, ADRB2, MCAM, FANCI, CDC45, NUSAP1, ANPEP, DLGAP5, RAD51AP1, YKT6, CDCA8, SPC25, NPY, CRYBG1, NDC80,
SUV39H1, MYBL1, TTK, YWHAE, RAD54B, AQP3, TP53, BUB1, NIBAN1, TRIP13, SDC4, IDO1, PKP1, NSD2, SPRY2, TM4SF1, MYBL2, CEACAM1, PTTG1, LGALS3BP, CKS1B, DTL, DONSON, CCNF, POLE2,
RFC3, CXCL11, SHCBP1, SNRPB, CDC25A, SLC43A3, MTHFD1, UBE2C, HNRNPD, PLAU, BIRC5, SMC2, CENPA, PPDPF, TPX2, NETO2, MELK, KIF20A, RPA1, TACC3, CDKN3, NEK2, GPR171, KIF11, RFC4,
GUSB, CENPF, EXO1, PBK

Set: LJP006 MDAMB231 24H-XMD-1150-10
